Organism: Homo sapiens
Source: Enrichr library LINCS L1000 Chem Pert
Set type: genes differentially expressed after treatment with a drug or compound
Resource: https://clue.io/

Up-regulated or higher (78):
- LGALS8 (galectin 8)
- NOS3 (nitric oxide synthase 3)
- CA12 (carbonic anhydrase 12)
- LOC220594
- ATP8A1 (ATPase phospholipid transporting 8A1)
- BTG2 (BTG anti-proliferation factor 2)
- NEU1 (neuraminidase 1)
- MYCN (MYCN proto-oncogene, bHLH transcription factor)
- SLC1A3 (solute carrier family 1 member 3)
- ABHD4 (abhydrolase domain containing 4, N-acyl phospholipase B)
- TNFSF10 (TNF superfamily member 10)
- FAM117A (family with sequence similarity 117 member A)
- PTN (pleiotrophin)
- CDKN1C (cyclin dependent kinase inhibitor 1C)
- ID4 (inhibitor of DNA binding 4)
- NFIL3 (nuclear factor, interleukin 3 regulated)
- RAB31 (RAB31, member RAS oncogene family)
- IKZF1 (IKAROS family zinc finger 1)
- S100A9 (S100 calcium binding protein A9)
- HMOX1 (heme oxygenase 1)
- SELENOP (selenoprotein P)
- SCD (stearoyl-CoA desaturase)
- COL4A5 (collagen type IV alpha 5 chain)
- PLCB1 (phospholipase C beta 1)
- ALOX5AP (arachidonate 5-lipoxygenase activating protein)
- N4BP2L1 (NEDD4 binding protein 2 like 1)
- ACKR3 (atypical chemokine receptor 3)
- HMG20B (high mobility group 20B)
- IDE (insulin degrading enzyme)
- REEP5 (receptor accessory protein 5)
- HOPX (HOP homeobox)
- APBB2 (amyloid beta precursor protein binding family B member 2)
- SOX4 (SRY-box transcription factor 4)
- VAV3 (vav guanine nucleotide exchange factor 3)
- LMO3 (LIM domain only 3)
- BMP2 (bone morphogenetic protein 2)
- ADA (adenosine deaminase)
- ID2 (inhibitor of DNA binding 2)
- HMGCS1 (3-hydroxy-3-methylglutaryl-CoA synthase 1)
- SCGB2A2 (secretoglobin family 2A member 2)
- NQO2 (N-ribosyldihydronicotinamide:quinone dehydrogenase 2)
- MEF2C (myocyte enhancer factor 2C)
- RASGRP1 (RAS guanyl releasing protein 1)
- AGL (amylo-alpha-1,6-glucosidase and 4-alpha-glucanotransferase)
- CDK19 (cyclin dependent kinase 19)
- TLK2 (tousled like kinase 2)
- FOXO4 (forkhead box O4)
- PBXIP1 (PBX homeobox interacting protein 1)
- PIK3C2B (phosphatidylinositol-4-phosphate 3-kinase catalytic subunit type 2 beta)
- GPX3 (glutathione peroxidase 3)
- PLPP3 (phospholipid phosphatase 3)
- FRY (FRY microtubule binding protein)
- SPON1 (spondin 1)
- YPEL5 (yippee like 5)
- ZNF91 (zinc finger protein 91)
- COPA (coat protein complex I subunit alpha)
- RHOBTB3 (Rho related BTB domain containing 3)
- CLEC2B (C-type lectin domain family 2 member B)
- GRN (granulin precursor)
- SOD2 (superoxide dismutase 2)
- CHI3L1 (chitinase 3 like 1)
- DGLUCY (D-glutamate cyclase)
- CDC14B (cell division cycle 14B)
- GPM6A (glycoprotein M6A)
- BCL11A (BCL11 transcription factor A)
- TMEM135 (transmembrane protein 135)
- LRP4 (LDL receptor related protein 4)
- BEX3 (brain expressed X-linked 3)
- FAM30A (family with sequence similarity 30 member A)
- HBB (hemoglobin subunit beta)
- PLS1 (plastin 1)
- TAC1 (tachykinin precursor 1)
- ABCC4 (ATP binding cassette subfamily C member 4 (PEL blood group))
- LRRC17 (leucine rich repeat containing 17)
- ITM2A (integral membrane protein 2A)
- RRAGD (Ras related GTP binding D)
- TSC22D3 (TSC22 domain family member 3)
- ENOSF1 (enolase superfamily member 1)

Down-regulated or lower (70):
ANPEP, ANXA5, APOC2, AXL, BEX1, CALD1, CAV1, CCN1, CCN2, CDH1, CHIC2, CLTB, CSE1L, CTPS1, CXCL12, CYCS, DCN, DKK1, DTL, ERGIC2, FGF2, FGFR2, FHL2, FOSL1, GABRP,
GADD45B, GOLT1B, GPM6B, GPRC5A, HLA-DQA1, HLA-DQB1, HNRNPD, HSPA2, IGFBP4, IGFBP7, KRT19, KRT5, LSM5, MAP4K4, MARCKS, MYCBP, NET1, PDGFA, PHLDA1, PRSS23, PTX3, RARRES1, RRM2, SDC4, SERPINA1,
SERPINE1, SMURF2, SRGN, STAT1, TAGLN, TES, TF, TFPI2, TGFBR2, THBS1, TIMP3, TMX2, TNFAIP3, TPM1, TSPYL5, TUBB4B, UAP1, UPP1, YME1L1, ZWINT

Gene set: LJP005 HS578T 24H-WH-4-025-3.33
